Gene list: Hnrnp A2 B1 A1 GSE76151 2
Species: Homo sapiens
Database: Enrichr library RNAseq Automatic GEO Signatures Human
Study: GSE76151
Set type: genes differentially expressed between conditions of a GEO RNA-seq study

Up-regulated or higher (250):
ABCA8, ABCB6, ABCC10, AC013264.1, AC093616.4, ACOT13, ACOT4, ACOT7, ACSL1, ACSL4, AGA, AGGF1, AHCYL2, AHR, AKR1C4, ALDOC, AMDHD2, ANK2, ANKRD22, ANTKMT, APIP, APRT, ARHGEF4, ARMCX5, ASAH1,
ASB4, ASL, ATG16L1, ATOSB, ATP2B1, ATP6V1G1, BCAT1, BNIP2, BOLA2B, BPNT1, BTBD1, C1QL1, C6orf120, C6orf141, CAAP1, CAPRIN2, CBX4, CCT6B, CD55, CDK9, CEACAM6, CEBPZOS, CEP20, CERK, CHCHD3,
CLDND1, CLIC4, CMPK2, CNOT9, COMMD4, CREG1, CRPPA, CRYBG3, CTB-63M22.1, CTD-2574D22.6, CTSL, CXCL8, CYP19A1, DCPH1, DCTN6, DDHD2, DDIT4L, DDX10, DENND6A, DHRS2, DMAC1, DYNC1LI2, DYNLT3, E2F4, EGF,
ENC1, ENOX2, EPDR1, ERO1A, ETHE1, FADS1, FAM174A, FAM182B, FAM20B, FBXW2, FDX1, FEZ2, FYB1, GALE, GALNT11, GALNT12, GATB, GATD1, GCH1, GLTP, GNPTG, GPKOW, GPNMB, GPR157, GPRC5C,
HHIPL2, HSD17B12, HSD17B8, IDH3A, IL1RAP, INSL4, INTS14, IRAK2, JMJD8, KANK1, KCTD18, LA16C-306E5.2, LAMB4, LIN7C, LNP1, LONRF1, LONRF2, MALL, MAN2C1, MBTPS2, MCRIP1, MCTP1, METTL15, MFSD2A, MILR1,
MMGT1, MOSPD2, MPZ, MREG, MRM1, MRPL49, MRPL53, MRPS18A, MRPS33, MRTO4, MTIF2, NAGPA, NBEAP3, NCOA7, NDUFA13, NDUFAB1, NDUFAF1, NDUFAF4, NDUFS5, NDUFV2P1, NECAP1, NEFL, NFKBIA, NKD1, NMD3,
NSUN5P2, OAS1, OSTM1, PARD6B, PARGP1, PCDHGA2, PCSK9, PEMT, PEPD, PERP, PFKFB2, PFKM, PGM2L1, PHLDA1, PIP4P2, PLAAT5, PLAUR, PNO1, POLD4, POLR3D, PPIP5K1, PRKAR2B, PTGES, RAD50, RAPH1,
RASA2, RASSF8, RBCK1, RBM19, RDH10, REX1BD, RHCG, RIOX2, RIPPLY1, RNF215, ROCK1P1, RP11-176H8.1, RP11-382A20.3, RP11-463D19.2, RRP15, RUFY2, SAP30BP, SCRN2, SECISBP2, SELENOF, SERPINB8, SFR1, SGPP1, SLC16A6, SLC26A9,
SLC35B2, SLC35B4, SLC39A14, SLC41A3, SLITRK6, SLPI, SMIM30, SPAG16, SPRING1, SPRY3, SQSTM1, SRGN, SRPRB, SRPX2, STEAP1, STRIP2, STX3, SUMF1, TAF13, TATDN3, TBL3, TCHH, TDO2, TDP2, TERF2IP,
TESC, TF, TMED2, TMED4, TMEM101, TMEM129, TMEM141, TMEM168, TMEM18, TMEM38B, TNFAIP3, TNFRSF10D, TPBG, TRAK2, TRIB3, TRMT1, TRUB2, TVP23B, UROD, VWA1, YY2, ZC3H6, ZDHHC24, ZNF251, ZNF428

Down-regulated or lower (250):
ABCA1 ABCC4 ABHD4 ACKR3 ACO2 ADA ADCY7 ADORA2B AGPAT3 AIFM2 ALCAM ALDH3B1 ALDH4A1 ALPK2 ANGEL1 ANPEP ANXA8 ANXA8L1 APAF1 ARFIP2 ARHGEF40 ARL2 ARL4C ATP10A ATP13A3
BAAT BICC1 BLMH BPHL BRI3BP BTBD7 C1orf116 CALM1 CBL CCDC80 CCDC85C CCND3 CD24 CD38 CD70 CDH1 CDH2 CDK6 CDKN1A CEMIP2 CHST3 CMB9-22P13.1 CMTM1 CMTM4 CNPY2
CNR1 COBL COL12A1 COL18A1 CRIP1 CRIP2 CXADR CXXC5 CYBRD1 CYFIP2 CYP2U1 CYTH3 CZIB DAP DBN1 DCAKD DCP2 DDAH2 DDB2 DEGS2 DERL1 DGCR2 DGKD DHTKD1 DIPK1B
DIS3L DKK3 DMBX1 DNAJC5 DNMT3B DOCK9 DPYSL5 DSC2 DYRK2 EFHB ELMO2 EMP2 ERMP1 ETNK2 FAM114A1 FAM168B FAT3 FKBP9 FLVCR1 FSTL1 GAB2 GALNT7 GJC1 GLDC GLIPR2
GPD2 GPR161 GPRC5B GSDMD GUCY1B2 GYG2 HIPK1 HMBOX1 HMOX1 HNRNPA1 HNRNPA1P33 HSD17B7 IFFO2 IGSF3 IL6ST INPP4B INSR ITGB6 ITPRIPL2 JAG2 KANSL3 KIF12 KIF1C KIF7 KLF7
KPNA3 KRT4 LBH LBR LGR4 LPAR1 LRRC8A MAGED4 MAGED4B MATN2 MBP MDH2 MICAL2 MIEF1 MMP17 MORF4L1 MRAP2 MSC MVD MYLK MYOF NDST1 NKAIN4 NME4 NNT
NOP10 NPNT NPTN NR1H3 NRP1 NUP62 P3H4 PAPPA PDCD10 PDPK1 PEX26 PFKFB3 PFKP PHYH PIK3AP1 PKN1 PLEKHA1 PNMA2 PNPO POGLUT3 POLDIP3 POMK POPDC1 PPP1R3B PRICKLE2
PROC PSD4 PSMD5 PTPRJ PYGL QNG1 RAB2A RAB3B RAC3 RAP1B RAPGEF1 RASSF2 RASSF3 RBMS2 RHBDL3 RIN2 RP11-35N6.6 RP11-651P23.4 RP5-862P8.2 RRP1B RTL6 RTN3 S1PR3 SCARA3 SCHIP1
SEC22C SEC63 SERPINB6 SFRP4 SLC17A3 SLC4A4 SLC7A6 SMAD4 SMARCC1 SMO SNF8 SPTLC1 SRC SRR SRSF11 STARD13 STK38 STMN1 STRA6 STX2 SULF2 TARDBP TEAD2 TECPR2 TES
TEX261 THBS1 THRA TIMP2 TM9SF3 TMEM183A TMEM245 TMOD3 TNS3 TRA2A TSLIG3A TSPAN2 TTC13 TULP3 UGT1A9 UPK3B UPRT USP13 WBP1 WSB2 XPR1 YWHAZ ZBED1 ZDHHC20 ZNHIT3
